Organism: Homo sapiens
Source: Enrichr library LINCS L1000 Chem Pert
Set type: genes differentially expressed after treatment with a drug or compound
Resource: https://clue.io/

Up-regulated or higher (97):
OGFRL1, PLS3, PLXDC1, NPR2, DEPTOR, SSTR3, TCP10L3, RFPL2, RPL18, BMP7, PPFIBP2, NABP1, ARSD, SLC3A2, SPINK2, PLOD2, SLC17A2, PPP2R5B, EDA2R, PLSCR2, SLC30A10, MEAK7, TRPM3, ABCA5, PRX,
GNL3L, NENF, ITGB5, ZKSCAN5, NPAS2, PLP1, LDLR, NEU2, RIMS2, SQLE, KARS1, INHBE, MOG, MSX1, ZNF83, RNASEH2A, ERG28, RAD50, PLVAP, ZNF821, CDC16, PPIA, BRD3OS, SRPK3, POP5,
MTMR1, FAM149B1, SIKE1, PON1, RHOV, SFI1, PLXNA1, PRDM2, SRC, BCKDHB, SERPINB3, PEA15, SYTL2, SNAPC3, ERC2, SOS2, LMX1B, FERMT2, PODNL1, PLSCR4, NPRL3, IKZF1, ZNF365, PLXNB2, ARHGAP28,
CA14, MPP3, ABCA6, SLC22A1, PODXL, POLR3F, SOD2, SPPL2B, LAX1, SLC38A6, P2RY13, RFX1, POLR1C, ATP2A3, FOXO3, SLC38A7, NQO2, PLXNB1, CLN8, ANAPC5, NALF1, SLC29A1

Down-regulated or lower (89):
ABCF3, ACAN, ACAP1, ADCY2, ADGRE5, ADSS2, AOX1, AP3D1, APBB2, APOC2, ATF4, ATG9A, ATXN7L1, BIRC2, BLVRA, BRD4, CACNB1, CCDC106, CCL5, CCR1, CD55, CDHR1, CDK2, CHD7, CHMP3,
CHRNG, CNOT6, COX5A, CPS1, CPS1-IT1, CREB3L1, CRIPT, CSGALNACT2, CYB561D2, CYP1A1, CYP4F11, DBP, DEPDC5, DHRS2, EAF2, EHMT1, EMC8, EPB41L2, EPS8, ERLIN1, EXTL1, FMO2, FOXG1, GMNN, GRN,
HCG4, HNRNPH2, ICA1, IKBKE, ITGB3, LAMA3, LINC00115, MAPKBP1, MICALL1, NALF2, NAXD, NKAPD1, NPBWR2, NR2F6, NUP133, PCLAF, PLEKHJ1, PLK1, PMP22, PMPCA, PNLIPRP2, PTK2B, QTGAL, RAB5A, RAP1GAP,
RAP2A, RARB, RBM15B, RBM6, RETREG2, SGCB, SGF29, ST3GAL6, TESK1, TMEM258, ZNF783, ZNF79, ZNHIT2, ZNHIT6

Gene list: CPC017 SKB 24H-leflunomide-10.0
